MGS1465 Murine skel muscle 1p5mpkg prednisolone v WT E-MTAB-1765
Mus musculus, Enrichr library SysMyo Muscle Gene Sets

Study: E-MTAB-1765
Set type: genes differentially expressed in disease samples or models against controls
Resource: http://sys-myo.rhcloud.com/

Up-regulated or higher (22):
2310030G06Rik, Apoh, Ccnyl1, Cdkal1, Crip1, Dusp14, Fgf20, Gm17546, Gnmt, Hamp2, Lcn2, Lrg1, Mllt3, Pdcd4, Per2, Plet1os, Pnmt, Rarb, Slc30a1, Slc8a3, Stard3, Tspan4
